Organism: Homo sapiens
Source: Enrichr library HDSigDB Human 2021
Set type: gene signatures collected for Huntington's disease research
Resource: https://www.hdinhd.org/

Genes (228):
ABHD17A, ACOT7, ACTB, ACTN1, ACTN2, ACTN4, ADD1, ADRM1, ALDH3B1, ALDH3B2, ALDOA, ALDOC, ANK2, ANK3, ANKRD13A, ANXA6, APP, ATP1A1, ATP1A2, ATP1A3, ATP2B1, ATP6V0A1, ATP8A1, ATXN10, BAG6,
BASP1, BCOR, BPNT1, CACNA1B, CACNG8, CALM2, CALM3, CAMK2A, CAMK2B, CAPZA1, CDC42, CDIP1, CDK5, CHIC1, CLDN11, CLTC, CMIP, CNP, COPS2, CORO2B, COXFA4, CTNND2, CUL5, DAAM2, DLG2,
DLG4, DNM1, DPYSL2, DYNC1H1, EEF1A1, EEF1A1P5, EEF2, ELAVL2, ELAVL3, ELAVL4, EPN1, EPS15L1, ERH, FAIM2, FARP1, FLOT1, FSCN1, GABRA1, GAPDH, GDI1, GDI2, GFAP, GJA1, GJB1, GJC2,
GNA11, GNA12, GNAI1, GNAO1, GNB1, GNB2, GNG12, GNG2, GNG7, GRIA2, GRIA3, GRIN1, GSN, H1-0, H1-2, H1-4, H2AC18, H2AC19, H2AC20, H2AC4, H2AC7, H2AC8, H2AJ, H2AX, H2BC10,
H2BC11, H2BC21, H2BC4, H2BC5, H2BC6, H2BC7, H2BC8, H3C13, H3C14, H3C15, HDAC11, HOMER1, HPRT1, HSP90AA1, HSP90AA4P, HSP90AB1, HSP90AB3P, HSPA2, HSPA8, HTT, INA, ITCH, ITM2B, ITM2C, KCNA2,
KCNAB2, KCNJ10, LDHB, LRRC57, LRRC7, MACROH2A1, MACROH2A2, MAP1B, MAP6, MBP, MYO1D, MYO6, NAP1L5, NCDN, NDFIP2, NEFL, NEFM, NPDC1, NRXN2, PABPC1, PABPC3, PAFAH1B1, PAM, PCNX3, PDE2A,
PGAM1, PGAM4, PICALM, PLCB1, PLLP, PLP1, PLPP3, PPP2CA, PPP2R1A, PPP3CA, PRMT5, PRR7, PSD3, PSMD13, RAB6B, RAC1, RAP1A, RDX, RHOG, ROBO2, RPL3, RPL4, RPL7A, RPLP2, RPS20,
RPS27A, SBF1, SCAMP4, SCAMP5, SEPTIN5, SGTA, SIRT2, SLC12A2, SLC14A1, SLC1A2, SLC20A1, SLC43A2, SLC6A11, SNAP25, SPTAN1, SPTBN1, SQSTM1, STAM, STX1A, STX1B, STXBP1, SV2B, SYN1, SYNGAP1, SYNPO,
SYT5, TALDO1, TOM1, TOM1L2, TOMM70, TPM1, TUBA1A, TUBA1B, TUBB, TUBB2A, TUBB2B, TUBB3, TUBB4A, TUBB4B, UBA1, UBB, UBC, UBE2N, UBE2NL, VAMP2, VDAC1, VDAC3, VTI1B, YWHAB, YWHAE,
YWHAG, ZDHHC20, ZDHHC9

Set: The Global Ubiquitinome Data Of The Insoluble Fraction From The Brains Of Q175 And WT Mice PMID31138642
Study: PMID:31138642
